Gene list: CPC011 VCAP 6H-zileuton-10.0
Species: Homo sapiens
Database: Enrichr library LINCS L1000 Chem Pert
Set type: genes differentially expressed after treatment with a drug or compound
Resource: https://clue.io/

Up-regulated or higher (56):
ABCC6, ABCC8, ABI2, ABL1, ADAM28, ADCY9, AGK, AMDHD2, ANKRA2, APBB2, ARF4, ARFIP1, ARHGAP35, ARHGEF3, ARID5B, ATAD2, ATP11B, ATP2B1, ATP2C1, BAIAP2, BMAL1, BRD3OS, CA5BP1, CALCRL, CAV1,
CD300A, CDKN2A, CFH, COPS8, CPS1, DEXI, EHD2, EPS15, FERMT2, FRZB, GABBR1, GPR161, HLF, ITPR1, JPT2, KBTBD2, LGI1, LMO4, LSM14A, MARS1, NPRL3, OXCT1, PAK6, PCGF2, PMM2,
PTK2B, RASGRF1, SORBS3, SOS2, TDP2, TRAPPC6A

Down-regulated or lower (17):
SHB, LCN2, GM2A, JAG1, HSPA1A, RAP2A, CBX8, PSMG1, DDX17, CDKN2D, AKT1, SMNDC1, AJAP1, CABIN1, FEZ2, ARMH3, LHX1
